GLI1 HCT116 (4h) Knockdown GSE57871
Homo sapiens, Enrichr library RNA-Seq Disease Gene and Drug Signatures from GEO

Study: GSE57871
Set type: genes differentially expressed between conditions of a GEO RNA-seq study
Resource: http://www.ncbi.nlm.nih.gov/geo/

Up-regulated or higher (496):
RACK1, FKBP4, COL12A1, CAV2, RPS26, MT-CO2, DDX49, G3BP1, UBE2D3, RPS15A, RPLP1, SERPINH1, MYH9, NPM1, LIMA1, CLUH, PABPC1, SEMA3C, THBS1, CD81, GET3, NCBP2, S100A6, COX4I1, MT-ND5,
STMN1, MT-ND4, MTCH1, ATG12, RPS14, MACROH2A1, PYCR1, RPS5, SLC25A6, ACTR2, KIF1C, CD164, AHCY, RPS6, EID1, NOLC1, AC004057, DDX5, ADI1, ARF4, B2M, SF3B6, FTH1, PA2G4, RPL38,
RHOB, TXNRD1, HK2, ATP5F1B, NARS1, RPL32, MT-CO3, COX7C, HNRNPA0, AP2M1, RPL7, CLTA, RPL10, CYB5R3, PARK7, RPL9P8, SMARCC1, ADH5, TERF2IP, ASNS, MT-ND3, LAPTM4B, TWF1, PSMB4, CMPK1,
NPEPPS, DCAF13, FXR1, RPL41, CCT2, CALM1, NQO1, EIF3F, PFN1, TUFT1, RPS8, YBX3, COX6C, PRKAR1A, TMSB4X, GLO1, KLHL21, PSAP, YBX1, HUWE1, ATP5F1E, UBB, TES, TMBIM6, COPS4,
JUN, EIF3H, MYL6, RPL7A, APLP2, SLC2A3, MDH1, RPS28, SKP1, CDK6, MIF, PPA1, SRP14, UBC, UBA52, RPL24, EIF2S3, RPL27, TUFM, RPS10, PRDX1, ABHD10, SERF2, GNAI1, APEX1,
RPL12, ILF2, SYNGR2, SEC23B, MFSD12, GOT1, CANX, EIF4A3, HSBP1, TMSB10, SF3B5, QSOX1, QARS, UHMK1, SIGMAR1, YWHAG, SUPT5H, IMPDH2, EFR3A, PLCD3, GSTP1, ODC1, ATP5PB, CALM2, TRAF4,
RPS18, COPA, MTRNR2L12, PPIA, NCOA4, RPS20, UBQLN4, RPS2, CAV1, H1-10, COX20, RPL14, EEF1G, RPS11, GNAI2, TFRC, MRFAP1, COXFA4, LRRK1, TKT, HIPK3, MAGEB2, C11orf98, FLNB, TRAM1,
FAM168B, DNAJC8, ERP29, DYNC1H1, RPS3, GNAS, PAM, CFL1, RPL31, HSPA5, BTF3, RTRAF, PLRG1, CALR, IQGAP1, RPS21, RPL37, ITGB1, COTL1, API5, DLD, RPS25, PAICS, CCNG1, RAC1,
TXN, RTN4, GNB2, TTLL12, DNAJB6, ST13, HERPUD1, FBL, CNN3, OLA1, EEF1D, S100A10, EIF4H, PYGB, EXOC7, SEC61A1, PPM1D, POLR2B, ATP5MJ, RPSA, ACAT1, SERINC5, TMEM123, NRAS, DHRS2,
EIF3L, DDX18, TTC19, CSDE1, TRIM25, TMEM147, MTPN, LDHA, ARL5B, RPL37A, SNF8, BLTP2, PITHD1, ATP5MC2, CS, ARPC1B, MLEC, NDUFB9, ANLN, ANXA1, SEC23A, RPL5, TAX1BP1, MYL12B, NBR1,
PRKDC, HNRNPDL, CEMIP2, ADAR, RPL9, HLA-E, CAPN2, APRT, GAPDH, RHOA, DCTN5, DDT, NME1, CALM3, M6PR, LTA4H, EIF3I, UQCRB, RPL26, FAU, RETSAT, PTPN11, RPL39, APP, HAPSTR1,
TEAD1, AP3S1, CCNC, SUB1, HADHA, PSMA4, TPM3, PFKP, PGK1, FTL, PDCD11, YWHAQ, RPL36A, GSR, SQSTM1, LARS1, TMEM64, SLC25A3, ANXA5, ZYX, GARS1, PPP1CC, RPL8, ATP6V0B, RPL28,
NONO, EMC10, HNRNPH2, PMAIP1, G3BP2, PRDX6, TARS1, PRPF8, RPS12, ENY2, RPL4, RPL34, RPS13, ATP6V0E1, RDH11, RPS27, PLK2, ATP5F1A, RPL18, SDC4, LRPPRC, C8orf33, RPL13, JUP, MT-ND4L,
ESYT1, SRXN1, RCC2, H3-3A, TALDO1, CCN1, DCXR, MT-ATP6, ARPC2, SELENOI, NME1-NME2, PSMD4, EHD1, ALDOA, CAVIN1, JPT1, DAZAP2, SLC39A6, JUND, MYL9, MT-ND2, TNFAIP1, RSU1, TUBA1A, CLU,
HLA-B, RHOC, RNF10, DDX3X, RPL23, TSLIG3A, TUBB4B, MT-CYB, SF3B1, VAT1, EIF2AK1, RPL35, GHITM, CITED2, S100A11, PTDSS1, ERRFI1, RTL8C, SUPT4H1, FLNA, PDAP1, CYFIP1, TPT1, IST1, AHSA1,
VDAC2, CCDC47, RPL36, USO1, TSPYL1, SLC25A5, RPL36AL, RPL19, NME2, CTNNA1, BLMH, MT-ND6, PGD, SMS, COX6B1, MTUS1, PITRM1, PEBP1, OAZ1, BUD23, RPLP2, HSPB1, PLOD1, RPL18A, RPL11,
PFDN5, UBA1, ATXN7L3B, DSTN, NRBP1, UQCRC2, HLA-A, LAPTM4A, MTRNR2L8, SSR3, ECHDC1, FLII, RPS3A, MAPK1, TOMM7, TPM2, COPE, DSP, PHB1, PLS3, MTRNR2L1, CNN2, PPP2R1A, H1-0, PRKAG1,
DDX1, RPS17, RPL30, P4HB, ATP6V1G1, YWHAB, KRT8, CAP1, CAMK2D, PERP, EIF3K, SMARCE1, ADAM10, RPS4X, IFFO2, NAP1L1, ATP6AP2, GMFB, VCP, NEBL, ATP6V1A, RPS27L, RPLP0, GSPT1, EIF3M,
GLS, DYNLL2, TNFRSF10B, RPL27A, WDR1, FTSJ3, RPS19, RPS29, SERP1, CAST, LDHB, SNRPD2, TOMM34, HSD17B10, EEF2, LSR, PABPC4, ANXA3, SOD1, CTNND1, CTNNB1, EIF4A1, DIAPH1, ATP1A1, KRT80,
CYCS, ARL6IP1, RPS27A, NT5C2, COLGALT1, MT-ND1, EEF1B2, RPS16, ZNFX1, TAGLN2, GUK1, LRRC59, ABCE1, TPM4, HLA-C, CLTC, YKT6, AP2B1, TMEM131L, EIF2S1, PRR13

Down-regulated or lower (497):
AC010970, ACP1, ACTB, ACTG1, ACTN4, ACTR3, ADGRE5, ADGRF1, ADNP, AIDA, AK4, AKAP12, ALDH1A3, ALYREF, ANKFY1, ANKRD40, ANP32A, ANP32B, AP1G1, AP3D1, ARF3, ARF6, ARHGAP11A, ARHGDIA, ARID1A,
ARPP19, ASF1B, ASPH, ATAD2, ATF4, ATN1, ATP13A3, ATP1B1, ATP2A2, ATP6V1C1, ATP6V1E1, ATRAID, ATXN10, AURKA, AXL, AZIN1, B4GALT1, B4GALT5, BCL2L1, BMP4, BRD2, BRI3BP, BTBD2, BUB1B, BUB3,
BZW1, C12orf57, C1QBP, CACYBP, CALU, CAND1, CAPN1, CAPZA1, CARM1, CBX1, CBX3, CCDC124, CCNA2, CCNB1, CCND1, CCNE1, CCT4, CCT5, CCT6A, CD44, CD9, CDC20, CDC42, CDC42EP1, CDC6,
CDCA4, CDCA5, CDCA7, CDK1, CERK, CHEK1, CHTOP, CHUK, CIAPIN1, CLDN4, CLDN7, CLIC1, CLIC4, CLSTN1, CMTM4, CNDP2, CPNE3, CPSF2, CRABP2, CRK, CRKL, CSNK1A1, CSNK1D, CSNK2A1, CTDNEP1,
CTPS1, CYB5B, CYC1, CYP24A1, CYP51A1, CYRIB, DBN1, DCAF7, DCBLD2, DDB1, DDI2, DDIT4, DDR1, DDX21, DDX24, DDX39B, DDX6, DERL1, DESI2, DHCR24, DKK1, DLAT, DMAC2, DNAAF5, DNAJB1,
DNMT1, DPY19L1, DTYMK, DUSP6, EAF1, EEF1A2, EGR1, EIF1, EIF3C, EIF4B, EIF4G1, EIF5, EIF5A, ELOVL5, EPCAM, EREG, ERH, ETV4, EWSR1, EZR, F2RL1, FADS1, FAF2, FAM120A, FAM3C,
FAM91A1, FANCI, FAT1, FKBP1A, FOSL1, FOXK2, FSCN1, FUBP1, FUS, GALNT10, GEMIN4, GFPT1, GGA2, GLG1, GMPS, GNB1, GOT2, GTF2I, H2AX, H2AZ1, H3-3B, HACD2, HDAC1, HDGF, HIPK1,
HMGA1, HMGA2, HMGB1, HMGB2, HMGN1, HMGN2, HNRNPA1, HNRNPA2B1, HNRNPA3, HNRNPAB, HNRNPC, HNRNPD, HNRNPF, HNRNPM, HOXB7, HP1BP3, HS2ST1, HSP90AA1, HSP90AB1, HSP90B1, HSPA1B, HSPA4, HSPA8, HSPA9, HSPD1,
HSPE1, IARS2, ID2, IER3, ILF3, IPO11, IPO9, IRF2BPL, ITGA3, ITGB4, ITPRID2, IVNS1ABP, JPT2, KDELR1, KDELR2, KDM3B, KIF22, KITLG, KLK6, KPNA2, KPNA3, KPNB1, KRT18, LAD1, LMBR1,
LMNA, LMNB1, LMNB2, LYPLA2, MAD2L1, MAL2, MALL, MALT1, MAP4, MAPK6, MAPRE1, MARCKSL1, MAT2A, MBOAT7, MCM2, MCM3, MCM4, MCM5, MCM6, MCM7, MCMBP, MESD, METTL9, MFN2, MORF4L1,
MORF4L2, MPDU1, MRPL12, MRPL37, MRPL42, MRPL49, MRPS18B, MRPS23, MRPS27, MSX1, MTAP, MTHFD1L, MTX1, MYBL2, MYC, MYL12A, NACC1, NAT10, NCAPD2, NCAPG2, NCAPH, NCKAP1, NDUFS1, NDUFS5, NELFCD,
NIP7, NMU, NOL11, NOMO1, NOMO2, NOP56, NSD1, NSD2, NT5E, NTSR1, NUCKS1, NUCLEOLIN, NUDC, NUDCD3, NUDT21, NUP188, NUP210, NUP50, NUP58, NUP62, OAT, OGDH, OTUD4, OTUD6B, PABPN1,
PARN, PCBP1, PCBP2, PCCB, PCDH7, PCNA, PDIA4, PDIA6, PDP1, PEG10, PGAM1, PGAM5, PGRMC1, PHB2, PHC2, PHF19, PHLDA1, PHLDB2, PITPNB, PKM, PLAU, PLEC, PLK1, POLA2, POLDIP3,
PPIB, PPIL1, PPP3R1, PPP4R2, PRKAA1, PRKACB, PRMT5, PRP4K, PRPF4, PSIP1, PSMC5, PSMD3, PSME3, PTGES2, PTGES3, PTGFRN, PTMA, PTMAP5, PTMS, PTPN1, PTPRF, PUF60, PXN, RAB1A, RAB5C,
RABGGTB, RABL6, RAC3, RAD21, RAD23A, RAD23B, RANBP1, RAVER1, RBBP4, RBM14, RBPJ, RCC1, RDX, RFC3, RNF138, RNF187, RNF4, RP11-673C5, RPL10A, RPL17, RPL22L1, RPL3, RPS23, RPS24, RRM2,
RSL1D1, S100A14, S100A16, SACK1H, SAP18, SBF1, SCD, SDC1, SERBP1, SET, SF3B2, SFPQ, SFXN1, SHC1, SINHCAF, SKA2, SLC1A5, SLC20A1, SLC25A10, SLC2A1, SLC38A1, SLC39A14, SLC7A11, SLC7A5, SLF2,
SMC1A, SNRNP70, SNX5, SNX6, SNX9, SOX4, SPRY4, SREBF2, SRP68, SRPK1, SRRM1, SRRM2, SRSF1, SRSF2, SRSF3, SRSF6, SRSF7, SSR1, SSRP1, ST14, STK24, STMN3, STT3B, SUMF2, SYNCRIP,
SZRD1, TCF3, TCOF1, TDG, TFDP1, TGM2, THRAP3, TLCD3A, TLE5, TM4SF18, TMED10, TMED2, TMEM245, TMEM9, TMEM97, TMPO, TMX1, TNFRSF12A, TNNT1, TNPO1, TNS4, TOMM20, TOMM22, TPI1, TPX2,
TRIB3, TRIM47, TRIOBP, TRMT112, TSC22D1, TSLIG3B, TSPAN14, TUBA1B, TUBA1C, TUBB, TYMS, UBA2, UBE2C, UBE2S, UBE3C, UBLCP1, UBR5, UBTF, UHRF1, UNC119B, UNC45A, UNG, UQCRH, USP22, USP39,
VAPA, VARS1, VDAC1, WARS1, WASF2, WBP2, WDR36, WDR43, WDR6, WDR76, XPO1, XRCC5, XRCC6, YDJC, YME1L1, YRDC, YWHAE, YWHAH, YWHAZ, ZFR, ZNF207, ZNF384
